LJP006 SKBR3 3H-XMD-1150-0.37
Homo sapiens, Enrichr library LINCS L1000 Chem Pert

Set type: genes differentially expressed after treatment with a drug or compound
Resource: https://clue.io/

Up-regulated or higher (27):
CA2 CAPG CD44 CDK19 CDKN1A CFB CIRBP CRABP2 CTSH EAPP EMP3 EXOSC4 GSTP1 H2BC12 H2BC12L H2BC5 HSPA1A LGALS1 LSM5 MEIS1 MSLN PRAME SGK1 TES TMEM45A
TSPYL5 ZNF331

Down-regulated or lower (54):
- ABCG2 (ATP binding cassette subfamily G member 2 (JR blood group))
- ADIRF (adipogenesis regulatory factor)
- AGR2 (anterior gradient 2, protein disulphide isomerase family member)
- AKAP12 (A-kinase anchoring protein 12)
- AKR1B10 (aldo-keto reductase family 1 member B10)
- AKR1C1 (aldo-keto reductase family 1 member C1)
- AKR1C2 (aldo-keto reductase family 1 member C2)
- AKT3 (AKT serine/threonine kinase 3)
- ALDH1A1 (aldehyde dehydrogenase 1 family member A1)
- ASNS (asparagine synthetase (glutamine-hydrolyzing))
- AZGP1 (alpha-2-glycoprotein 1, zinc-binding)
- CA12 (carbonic anhydrase 12)
- CCL2 (C-C motif chemokine ligand 2)
- CFD (complement factor D)
- CXCL8 (C-X-C motif chemokine ligand 8)
- DEPP1 (DEPP autophagy regulator 1)
- DHRS2 (dehydrogenase/reductase 2)
- DNAJC12 (DnaJ heat shock protein family (Hsp40) member C12)
- EDN1 (endothelin 1)
- ERG (ETS transcription factor ERG)
- ETS2 (ETS proto-oncogene 2, transcription factor)
- FABP4 (fatty acid binding protein 4)
- FBL (fibrillarin rRNA 2'-O-methyltransferase)
- GARRE1 (granule associated Rac and RHOG effector 1)
- GBP2 (guanylate binding protein 2)
- GIMAP4 (GTPase, IMAP family member 4)
- GIMAP6 (GTPase, IMAP family member 6)
- GNAI1 (G protein subunit alpha i1)
- HES1 (hes family bHLH transcription factor 1)
- IFI44L (interferon induced protein 44 like)
- IGHM (immunoglobulin heavy constant mu)
- IGL (immunoglobulin lambda locus)
- L1CAM (L1 cell adhesion molecule)
- LITAF (lipopolysaccharide induced TNF factor)
- LPAR6 (lysophosphatidic acid receptor 6)
- MCTP1 (multiple C2 and transmembrane domain containing 1)
- MYC (MYC proto-oncogene, bHLH transcription factor)
- MYH11 (myosin heavy chain 11)
- NTRK2 (neurotrophic receptor tyrosine kinase 2)
- PFN2 (profilin 2)
- PIP (prolactin induced protein)
- PLK1 (polo like kinase 1)
- POLR2I (RNA polymerase II subunit I)
- PPA1 (inorganic pyrophosphatase 1)
- PRKCD (protein kinase C delta)
- S100P (S100 calcium binding protein P)
- SORL1 (sortilin related receptor 1)
- SST (somatostatin)
- TFF1 (trefoil factor 1)
- TFF3 (trefoil factor 3)
- TM4SF1 (transmembrane 4 L six family member 1)
- TRIB3 (tribbles pseudokinase 3)
- VTCN1 (V-set domain containing T cell activation inhibitor 1)
- XBP1 (X-box binding protein 1)
